# denatonium benzoate-6502

Organism: Homo sapiens
Source: Enrichr library Old CMAP
Set type: genes differentially expressed after treatment with a drug or compound
Resource: http://www.broadinstitute.org/cmap/

Up-regulated or higher (100):
- ACBD4 (acyl-CoA binding domain containing 4)
- ADGRA2 (adhesion G protein-coupled receptor A2)
- ADPRM (ADP-ribose/CDP-alcohol diphosphatase, manganese dependent)
- AFDN (afadin, adherens junction formation factor)
- AK2 (adenylate kinase 2)
- ARHGDIG (Rho GDP dissociation inhibitor gamma)
- ARHGEF4 (Rho guanine nucleotide exchange factor 4)
- ATN1 (atrophin 1)
- ATP2A3 (ATPase sarcoplasmic/endoplasmic reticulum Ca2+ transporting 3)
- B9D1 (B9 domain containing 1)
- BCL2 (BCL2 apoptosis regulator)
- CALD1 (caldesmon 1)
- CCDC57 (coiled-coil domain containing 57)
- CCPG1 (cell cycle progression 1)
- CD79B (CD79b molecule)
- CDHR2 (cadherin related family member 2)
- CHRNA2 (cholinergic receptor nicotinic alpha 2 subunit)
- CHRNA9 (cholinergic receptor nicotinic alpha 9 subunit)
- CLCN7 (Cl-/H+ antiporter 7)
- CNMD (chondromodulin)
- CSF1R (colony stimulating factor 1 receptor)
- DGAT1 (diacylglycerol O-acyltransferase 1)
- EPOR (erythropoietin receptor)
- FBN2 (fibrillin 2)
- FRMPD1 (FERM and PDZ domain containing 1)
- FSTL3 (follistatin like 3)
- GJB3 (gap junction protein beta 3)
- GLUL (glutamate-ammonia ligase)
- GPR176 (G protein-coupled receptor 176)
- H6PD (hexose-6-phosphate dehydrogenase/glucose 1-dehydrogenase)
- HAS1 (hyaluronan synthase 1)
- HAS2 (hyaluronan synthase 2)
- HES2 (hes family bHLH transcription factor 2)
- HFE (homeostatic iron regulator)
- HOXC4 (homeobox C4)
- HP1BP3 (heterochromatin protein 1 binding protein 3)
- HS3ST2 (heparan sulfate-glucosamine 3-sulfotransferase 2)
- INPP4A (inositol polyphosphate-4-phosphatase type I A)
- KATNB1 (katanin regulatory subunit B1)
- KCNA6 (potassium voltage-gated channel subfamily A member 6)
- KCTD20 (potassium channel tetramerization domain containing 20)
- LOC100134713
- LOC100286972
- LOC157627
- MALL (mal, T cell differentiation protein like)
- MAPK11 (mitogen-activated protein kinase 11)
- MAX (MYC associated transcriptional regulator X)
- MBD3 (methyl-CpG binding domain protein 3)
- MCAM (melanoma cell adhesion molecule)
- MCL1 (MCL1 apoptosis regulator, BCL2 family member)
- MCM3AP (minichromosome maintenance complex component 3 associated protein)
- MMP3 (matrix metallopeptidase 3)
- NDRG2 (NDRG family member 2)
- NEUROD1 (neuronal differentiation 1)
- NME8 (NME/NM23 family member 8)
- OR1D2 (olfactory receptor family 1 subfamily D member 2)
- PAK4 (p21 (RAC1) activated kinase 4)
- PATZ1 (POZ/BTB and AT hook containing zinc finger 1)
- PCDH9 (protocadherin 9)
- PEX14 (peroxisomal biogenesis factor 14)
- PIGO (phosphatidylinositol glycan anchor biosynthesis class O)
- PMS2P2 (PMS1 homolog 2, mismatch repair system component pseudogene 2)
- POU2F2 (POU class 2 homeobox 2)
- PPIL2 (peptidylprolyl isomerase like 2)
- PPP4R3A (protein phosphatase 4 regulatory subunit 3A)
- PTGDR2 (prostaglandin D2 receptor 2)
- RALGPS2 (Ral GEF with PH domain and SH3 binding motif 2)
- REC8 (REC8 meiotic cohesin complex component)
- RELB (RELB proto-oncogene, NF-kB subunit)
- RERE (arginine-glutamic acid dipeptide repeats)
- RNF43 (ring finger protein 43)
- RPL23AP32 (ribosomal protein L23a pseudogene 32)
- S100A8 (S100 calcium binding protein A8)
- SATB2 (SATB homeobox 2)
- SBF1 (SET binding factor 1)
- SEC24D (SEC24 homolog D, COPII component)
- SLC24A3 (solute carrier family 24 member 3)
- SLC30A3 (solute carrier family 30 member 3)
- SLC7A7 (solute carrier family 7 member 7)
- SORBS2 (sorbin and SH3 domain containing 2)
- SPOCK3 (SPARC (osteonectin), cwcv and kazal like domains proteoglycan 3)
- STMN1 (stathmin 1)
- STUM (stum, mechanosensory transduction mediator homolog)
- STX7 (syntaxin 7)
- SYNJ2 (synaptojanin 2)
- TBX3 (T-box transcription factor 3)
- TENT5C (terminal nucleotidyltransferase 5C)
- TFF2 (trefoil factor 2)
- TGFB2 (transforming growth factor beta 2)
- THNSL2 (threonine synthase like 2)
- UBTD1 (ubiquitin domain containing 1)
- VPS37A (VPS37A subunit of ESCRT-I)
- WIPI2 (WD repeat domain, phosphoinositide interacting 2)
- WSCD1 (WSC domain sialate O sulfotransferase 1)
- YTHDC2 (YTH N6-methyladenosine RNA binding protein C2)
- YY2 (YY2 transcription factor)
- ZBTB48 (zinc finger and BTB domain containing 48)
- ZNF287 (zinc finger protein 287)
- ZNF318 (zinc finger protein 318)
- ZNF75D (zinc finger protein 75D)

Down-regulated or lower (100):
- ABLIM3 (actin binding LIM protein family member 3)
- ADGRE5 (adhesion G protein-coupled receptor E5)
- AHDC1 (AT-hook DNA binding motif containing 1)
- AXIN1 (axin 1)
- BBS7 (Bardet-Biedl syndrome 7)
- BTF3P12 (basic transcription factor 3 pseudogene 12)
- C5AR2 (complement C5a receptor 2)
- CCDC186 (coiled-coil domain containing 186)
- CCDC85C (coiled-coil domain containing 85C)
- CDON (cell adhesion associated, oncogene regulated)
- CEBPA (CCAAT enhancer binding protein alpha)
- CHAC1 (ChaC glutathione specific gamma-glutamylcyclotransferase 1)
- CHEK2 (checkpoint kinase 2)
- CINP (cyclin dependent kinase 2 interacting protein)
- CLN6 (CLN6 transmembrane ER protein)
- CNKSR1 (connector enhancer of kinase suppressor of Ras 1)
- COX6A2 (cytochrome c oxidase subunit 6A2)
- CRYZL1 (crystallin zeta like 1)
- CTC1 (CST telomere replication complex component 1)
- DDIT3 (DNA damage inducible transcript 3)
- DNAH17 (dynein axonemal heavy chain 17)
- DOC2A (double C2 domain alpha)
- DSCAM (DS cell adhesion molecule)
- FAAH (fatty acid amide hydrolase)
- FAM169A (family with sequence similarity 169 member A)
- FAM186A (family with sequence similarity 186 member A)
- FOXA1 (forkhead box A1)
- GATA4 (GATA binding protein 4)
- GEMIN8 (gem nuclear organelle associated protein 8)
- GPR3 (G protein-coupled receptor 3)
- GRPR (gastrin releasing peptide receptor)
- GRTP1 (growth hormone regulated TBC protein 1)
- GTF2A1 (general transcription factor IIA subunit 1)
- H1-0 (H1.0 linker histone)
- H3C2 (H3 clustered histone 2)
- HIVEP3 (HIVEP zinc finger 3)
- HOXB2 (homeobox B2)
- HS3ST3A1 (heparan sulfate-glucosamine 3-sulfotransferase 3A1)
- HYI (hydroxypyruvate isomerase (putative))
- IREB2 (iron responsive element binding protein 2)
- JMJD4 (jumonji domain containing 4)
- KIF16B (kinesin family member 16B)
- LAMB3 (laminin subunit beta 3)
- LAMP3 (lysosome associated membrane protein 3)
- LENEP (lens epithelial protein)
- LHX1 (LIM homeobox 1)
- LIME1 (Lck interacting transmembrane adaptor 1)
- LOC729799
- LOXL3 (lysyl oxidase like 3)
- LRRC20 (leucine rich repeat containing 20)
- MAN2C1 (mannosidase alpha class 2C member 1)
- MAP3K1 (mitogen-activated protein kinase kinase kinase 1)
- MFSD11 (major facilitator superfamily domain containing 11)
- MICAL1 (microtubule associated monooxygenase, calponin and LIM domain containing 1)
- MRPS18C (mitochondrial ribosomal protein S18C)
- MTSS2 (MTSS I-BAR domain containing 2)
- MUC3B (mucin 3B, cell surface associated)
- MUL1 (mitochondrial E3 ubiquitin protein ligase 1)
- MXD3 (MAX dimerization protein 3)
- ONECUT2 (one cut homeobox 2)
- PCDH12 (protocadherin 12)
- PCDHB3 (protocadherin beta 3)
- PCK1 (phosphoenolpyruvate carboxykinase 1)
- PDGFD (platelet derived growth factor D)
- PIM2 (Pim-2 proto-oncogene, serine/threonine kinase)
- PLAT (plasminogen activator, tissue type)
- PPIP5K1 (diphosphoinositol pentakisphosphate kinase 1)
- QTRT1 (queuine tRNA-ribosyltransferase catalytic subunit 1)
- RHBG (Rh family B glycoprotein)
- RIN2 (Ras and Rab interactor 2)
- RNF2 (ring finger protein 2)
- RPGRIP1L (RPGRIP1 like)
- SAYSD1 (SAYSVFN motif domain containing 1)
- SCAF4 (SR-related CTD associated factor 4)
- SCN10A (sodium voltage-gated channel alpha subunit 10)
- SDC3 (syndecan 3)
- SECTM1 (secreted and transmembrane 1)
- SLC20A2 (solute carrier family 20 member 2)
- SLC25A23 (solute carrier family 25 member 23)
- SLC2A8 (solute carrier family 2 member 8)
- SLC38A12 (solute carrier family 38 member 12)
- SLC46A3 (solute carrier family 46 member 3)
- STEAP4 (STEAP4 metalloreductase)
- STK26 (serine/threonine kinase 26)
- TAOK1 (TAO kinase 1)
- TBX19 (T-box transcription factor 19)
- TCHH (trichohyalin)
- TCTN2 (tectonic family member 2)
- TMEM120B (transmembrane protein 120B)
- TOLLIP (toll interacting protein)
- TRMT9B (tRNA methyltransferase 9B (putative))
- TUBA3D (tubulin alpha 3d)
- VGF (VGF nerve growth factor inducible)
- YEATS2 (YEATS domain containing 2)
- ZFHX2 (zinc finger homeobox 2)
- ZKSCAN3 (zinc finger with KRAB and SCAN domains 3)
- ZNF350 (zinc finger protein 350)
- ZNF365 (zinc finger protein 365)
- ZNF74 (zinc finger protein 74)
- ZNF768 (zinc finger protein 768)
